GSE226249 5 V 6 PIRFENIDONE HUMAN
Homo sapiens, Enrichr library RummaGEO DrugPerturbations 2025

Study: GSE226249
Set type: genes differentially expressed after treatment with a drug or compound
Resource: https://rummageo.com/

Up-regulated or higher (782):
ABAT, ABCA1, ABCA6, ABCA8, ABCA9, ABCC1, ABCC4, ABHD14B, ABHD4, ACAA2, ACAD11, ACCS, ACD, ACKR4, ACO1, ACP3, ACSF2, ACTMAP, ACVRL1, ADAM33, ADAMTS1, ADAMTS14, ADAMTS15, ADAMTS5, ADAMTS8,
ADGRD1, ADGRL2, ADH1B, ADH5, ADM, AFAP1L2, AHNAK2, AHRR, ALDH1A1, ALDH2, ALDH3A2, ALDOC, ANGPTL2, ANKRD10, ANKRD33B, ANKRD53, ANO4, AP1G2, AP3B2, APBB3, APLP2, APOBEC3C, APP, AQP3, ARHGAP15,
ARHGAP20, ARHGAP6, ARHGAP9, ARHGEF25, ARMC9, ARMCX1, ARMCX2, ASAP3, ASPA, ASS1, ATP6V1G2, ATP8B2, ATP8B4, ATXN7L3B, B3GNT9, B9D1, BATF2, BCAS3, BCL6, BCL9, BDH2, BDKRB2, BEST1, BFSP1, BMERB1,
BMF, BMP4, BNIP3L, BTBD19, BTG2, BTN3A1, BTN3A3, C14orf132, C1QL3, C1R, C1RL, C1S, C3, C6orf89, CA12, CA5B, CABLES1, CALCOCO1, CAMK2A, CARD6, CARMIL1, CASK, CASS4, CBFA2T2, CBLN3,
CBX7, CCDC102B, CCDC178, CCDC69, CCL11, CCL2, CCL7, CCL8, CCN3, CCN4, CCNB1IP1, CCND2, CCNG1, CCNG2, CCNL2, CCR1, CD302, CD36, CD63, CD74, CD83, CDC42EP5, CDH11, CDKN1C, CDKN2B,
CDPF1, CES2, CFAP69, CFB, CFH, CFLAR, CHD3, CHD6, CHI3L1, CIRBP, CLCN6, CLEC14A, CLIC6, CLIP3, CLSTN3, CMBL, CNTN3, COA5, COL14A1, COL3A1, COL4A5, COL5A2, COL8A1, COLEC12, COQ8A,
COX4I1, CPE, CPM, CPNE7, CPXM2, CRABP2, CREB5, CREBRF, CRTAP, CTDSP2, CTDSPL, CTSA, CTSF, CTSK, CTSS, CUL7, CXCL12, CXXC5, CYB561, CYB561A3, CYB5A, CYB5D2, CYBRD1, CYLD, CYP1B1,
CYP27A1, CYRIA, DAAM2, DAPK1, DAPK2, DAZAP2, DCAF8, DDB2, DDX3Y, DENND11, DENND2A, DENND2D, DHCR7, DHRS1, DISC1, DKK3, DNAJC18, DNAJC22, DNMT3A, DNPEP, DOCK11, DOCK8, DPP4, DPYSL2, DPYSL3,
DRAM1, DSE, DTNA, DTWD1, DTX4, DUSP10, DUSP22, DZIP3, ECHDC2, ECM1, EDA2R, EEF1A1, EEF1G, EFEMP1, EFHC1, EFNB3, EHD3, EIF2D, EIF3L, EIF4B, ENOX1, EPAS1, ERCC5, ERMAP, ERP29,
ERV3-1, EVC, EYA4, EZH1, F11R, F2RL2, F3, FADS2, FAM110B, FAM124A, FAM13C, FAM171B, FAM20A, FAXDC2, FBLIM1, FBLN1, FBXL20, FBXO32, FDFT1, FDPS, FER1L6, FGF7, FIBIN, FILIP1L, FMNL1,
FMO5, FMOD, FOXO4, FTH1, FTL, FUZ, FYN, GABARAP, GABARAPL1, GALNT11, GALNT18, GALNT5, GAREM1, GAS1, GAS7, GBP2, GDF10, GLMN, GLMP, GLRX, GLT8D2, GLUL, GNS, GOLGA8A, GOLGA8B,
GPC6, GPNMB, GPRC5B, GPX3, GPX7, GRAMD4, GRIK4, GRK5, GSDME, GSTM1, GSTM2, GSTM4, GTF2IRD2B, GYPC, GYPE, H2AC6, H2BC21, H6PD, HBP1, HDAC5, HEBP1, HEPH, HEXA, HGSNAT, HIBADH,
HLA-B, HLA-DPA1, HLA-E, HMGCL, HMGCR, HNRNPC, HOXB3, HSPB3, HTR2B, IFFO1, IFITM2, IFT140, IFT20, IFT38, IGBP1, IGDCC4, IGF1R, IGFN1, IGSF10, IKZF4, IL16, IL1R1, IL6R, ING4, INKA2,
INPP4B, INSIG1, IP6K2, IP6K3, IRAG2, IRF2BPL, IRF9, IRS2, ISCU, ISLR, JAG1, JARID2, KALRN, KAT6B, KCTD7, KDM3A, KDM5B, KDM5D, KIAA0513, KIZ, KLC4, KLF4, KLHDC2, KLHL24, KMT2E,
LAMA2, LAMA4, LAMB1, LAPTM4A, LDB2, LDLR, LGALS3, LHFPL6, LITAF, LMBR1, LMBR1L, LONP1, LPAR1, LPCAT3, LPIN1, LPIN3, LRIG1, LRIG3, LRRC27, LRRN4CL, LSAMP, LURAP1L, MAF, MAGEH1, MAMDC2,
MAN1C1, MANBA, MANSC1, MAOB, MAP3K12, MAPK10, MARCHF8, MASP1, MASP2, MBNL3, MCC, MEIS1, MFAP4, MFSD6, MGST2, MGST3, MILR1, MINAR2, MKRN1, MMAB, MMP12, MMP19, MMP2, MN1, MOB3C,
MOCOS, MPP3, MSMO1, MTA3, MTHFR, MTUS1, MUC1, MUSK, MXI1, MXRA5, MYLK, MYO1D, N4BP2L1, NATD1, NBR1, NCAPG, NCOA7, NDRG3, NEDD4L, NEK6, NEO1, NFATC4, NFE2, NFE2L2, NFIL3,
NFKB1, NHSL2, NID1, NID2, NINL, NLGN4X, NLGN4Y, NLRP1, NLRP4, NMRK1, NNMT, NPC2, NPIPB15, NPIPB2, NPTX1, NR2F1, NRP2, NSDHL, NSG1, NTS, NXPH3, NYNRIN, OLFML1, OLFML2A, OLFML3,
OMA1, ORAI3, OS9, OSBPL2, P2RY1, PAMR1, PAPPA, PAPSS2, PARP14, PBLD, PBX1, PBX2, PBXIP1, PCDH10, PCDH18, PCDHGA10, PCDHGA11, PCDHGA2, PCDHGA6, PCDHGB7, PCMTD2, PDE4C, PDGFRA, PDGFRB, PDPN,
PDXDC1, PDZRN3, PELI2, PFKFB2, PGGHG, PHETA2, PHEX, PHF21A, PHYHD1, PHYKPL, PID1, PIEZO2, PIK3IP1, PKDCC, PKIG, PLA2G4C, PLA2R1, PLEKHG1, PLEKHG4, PLEKHH2, PLEKHO2, PLPP3, PLPP5, PLSCR4, PLXNB1,
PLXNC1, PNRC1, PODN, PPARA, PPFIA4, PPFIBP2, PPL, PPP1R3B, PRDM6, PRELP, PRKCSH, PRKG1, PRMT2, PROS1, PRRX1, PRUNE1, PSD3, PSMA7, PSMB8, PTCH1, PTCHD4, PTGDR2, PTGER4, PTK7, PTPRD,
PTPRQ, QPRT, QSOX1, QTMAN, RAB13, RAB29, RAB3IL1, RAB5B, RAB7B, RARRES1, RARRES2, RASSF2, RBM4, RBPMS, RCOR2, RDH10, RFTN2, RFX3, RGCC, RGS11, RHOBTB3, RILPL2, RIPOR2, RNASEL, RND2,
RND3, RNF130, RNF157, RPL10A, RPL12, RPL15, RPL3, RPL30, RPL31, RPL34, RPL37, RPL37A, RPL39L, RPL6, RPRM, RPS11, RPS14, RPS27, RPS4Y1, RPS6KA2, RRAGB, RSPO2, RSRP1, RWDD2A, RXFP1,
S100A13, S100A6, S1PR2, S1PR3, SAMD5, SAP30L, SASH1, SAT2, SATB1, SCD, SCG5, SCN2A, SCN2B, SCN7A, SCPEP1, SDK1, SEC14L5, SEC31B, SELENOP, SERPINB1, SERPINF1, SERPING1, SESN3, SETD5, SFTPA2,
SFXN3, SGCD, SGIP1, SH3D19, SH3PXD2B, SH3YL1, SHC3, SHFL, SHISAL1, SIAE, SIK3, SLC11A2, SLC14A1, SLC15A3, SLC1A7, SLC25A29, SLC29A3, SLC2A1, SLC2A12, SLC35E2B, SLC39A8, SLC40A1, SLC51B, SLC7A8, SLC9A9,
SMAD1, SMAD3, SMPDL3A, SNAI2, SNCA, SNRPN, SNTB1, SNX33, SNX9, SOD2, SOS1, SOWAHA, SOX4, SPATA13, SPATA18, SPRY1, SQLE, SQSTM1, SREBF2, ST6GALNAC6, ST8SIA1, ST8SIA4, STAT2, STAT3, STAT5A,
STAT6, STC2, STOX2, SULF2, SUMF1, SUMF2, SVIL, TACR3, TAMALIN, TANC1, TAS2R31, TBC1D20, TBC1D2B, TBKBP1, TCF21, TCF7, TCN2, TCP11L2, TDRP, TENM4, TFDP2, TGFB2, TGIF2, THBS2, THRA,
THRB, THRSP, TIMM10B, TIMP2, TLCD2, TLCD5, TLR2, TLR3, TLR4, TMEM119, TMEM14C, TMEM216, TMEM258, TMEM35A, TMEM39A, TMEM80, TMEM98, TMT1A, TNFAIP2, TNFAIP6, TNFAIP8, TNFRSF10B, TNFRSF11B, TNFRSF19, TNFRSF1B,
TNFRSF21, TNFRSF25, TOB1, TP53, TP53BP1, TP53INP1, TPCN1, TPST1, TPT1, TRANK1, TRIM13, TRIM22, TRIM5, TSC22D3, TSHZ2, TSPAN11, TSPAN6, TSPAN9, TSPYL2, TTC28, TTC8, TTLL3, TULP3, TWSG1, UAP1L1,
UBA7, UBE2H, UBE2L6, UFC1, UNC5C, USP9Y, UTY, VAMP8, VANGL2, VAT1, VAT1L, VDR, VEZF1, VPS35L, VPS39, VSIR, VSTM4, VWA2, VWA5A, WASF1, WASHC3, WDR19, WDR59, WIPI1, XPC,
YPEL2, ZBED11, ZCCHC24, ZFP36L2, ZFY, ZFYVE1, ZHX2, ZKSCAN2, ZMAT3, ZMIZ1, ZMYM2, ZNF160, ZNF225, ZNF229, ZNF251, ZNF33A, ZNF367, ZNF383, ZNF395, ZNF428, ZNF436, ZNF516, ZNF521, ZNF532, ZNF558,
ZNF578, ZNF606, ZNF618, ZNF667, ZNF740, ZNF75D, ZNF846

Down-regulated or lower (1424):
AAK1, ABCA3, ABCB1, ABCB10, ABCF2, ABHD2, ABHD3, ABL2, ABRAXAS2, ACADVL, ACER3, ACOT9, ACTG1, ACTG2, ACTL6A, ACTN1, ACTN4, ACTR3B, ADAM12, ADAMTSL1, ADAT1, ADGRG6, ADGRL4, ADIPOR1, ADRB2,
AFDN, AFG2A, AGPAT5, AHCTF1, AHSA1, AIRIM, AK1, AK2, AK6, AKIRIN1, ALCAM, ALDH1B1, ALG8, ALYREF, AMDHD1, AMIGO2, ANAPC5, ANAPC7, ANKLE2, ANKRD40, ANKRD52, ANKRD54, ANLN, ANXA2, AP1G1,
AP2M1, AP4E1, APCDD1L, ARF3, ARF6, ARHGAP11A, ARHGAP19, ARHGDIB, ARHGEF39, ARID1A, ARL17B, ARL6IP1, ARL6IP6, ARPC1A, ARPC2, ARPC4-TTLL3, ARPC5, ARPC5L, ARPP19, ASAP2, ASB1, ASF1B, ASH2L, ASPM, ATAD2,
ATAD5, ATG5, ATL2, ATP10A, ATP11A, ATP1B1, ATP2A2, ATP5F1B, ATP5F1C, ATP5MC1, ATP5MC3, ATP6V1D, ATXN2, AUNIP, AURKA, AURKB, AXL, B3GLCT, B3GNT2, B4GALNT1, B4GALT4, BANF1, BARD1, BAZ1B, BBS7,
BCL2L12, BCL7A, BCLAF1, BDP1, BICD2, BIRC2, BIRC5, BLM, BMAL2, BMS1, BNC1, BOLA3, BORA, BRCA2, BRD1, BRD9, BRI3BP, BRIP1, BTBD10, BTG3, BTN2A1, BUB1, BUB1B, BUB3, BUD13,
BUD31, BYSL, C10orf88, C11orf24, C12orf75, C18orf54, C1GALT1, C1QBP, C21orf58, C22orf23, C3orf52, C5orf34, C9orf40, CACYBP, CALM1, CALM3, CALR, CAMK1, CAMSAP1, CAP1, CAPRIN2, CASP2, CBL, CBX1, CBX5,
CCDC138, CCDC15, CCDC18, CCDC34, CCDC88A, CCN2, CCNA2, CCNB1, CCNB2, CCND1, CCND3, CCNE2, CCNF, CCP110, CCSAP, CCT2, CCT3, CCT4, CCT5, CCT6A, CCT7, CCT8, CCZ1B, CDC20, CDC25A,
CDC25C, CDC27, CDC45, CDC5L, CDC6, CDC7, CDCA2, CDCA3, CDCA4, CDCA5, CDCA7, CDCA8, CDH13, CDH4, CDH6, CDK1, CDK12, CDK2, CDK5RAP1, CDK5RAP2, CDKN2D, CDKN3, CDO1, CDT1, CDYL,
CELF1, CEMIP2, CENPA, CENPB, CENPE, CENPF, CENPI, CENPK, CENPL, CENPM, CENPN, CENPO, CENPP, CENPQ, CENPT, CENPU, CENPV, CENPW, CEP120, CEP128, CEP135, CEP15, CEP152, CEP164, CEP41,
CEP43, CEP55, CEP72, CEP76, CEP78, CEP85, CEP89, CEP97, CERK, CERS6, CFAP20, CHAF1A, CHAF1B, CHD1, CHEK1, CHMP7, CHST3, CHTOP, CHUK, CIP2A, CKAP2, CKAP2L, CKAP4, CKAP5, CKLF,
CKS1B, CKS2, CLASP2, CLIC1, CLN6, CLOCK, CLPB, CLSPN, CMC2, CMSS1, CMTM4, CNOT1, CNOT10, CNOT11, CNOT9, CNRIP1, CNTROB, COA1, COASY, COL4A1, COL4A2, COLEC12, COPS3, COQ3, CORIN,
CORO1C, COTL1, COX7A2, CPAP, CPOX, CPSF6, CREB3L2, CRELD2, CS, CSE1L, CSRNP2, CSTF2, CTNNAL1, CTPS1, CUL1, CUL2, CWF19L1, CWF19L2, CYCS, DAG1, DARS2, DAZAP1, DBF4, DBF4B, DBR1,
DCAF7, DCBLD1, DCK, DCLRE1A, DCLRE1B, DCTN3, DCTPP1, DDIAS, DDX11, DDX23, DDX39A, DDX46, DDX56, DEGS1, DEK, DENND3, DENND5A, DENR, DEPDC1, DEPDC1B, DFFA, DGKG, DHDDS, DHFR, DHODH,
DHX15, DHX29, DHX33, DIABLO, DIAPH1, DIAPH2, DIAPH3, DKC1, DLAT, DLGAP5, DMXL2, DNA2, DNAJA3, DNAJB1, DNAJB6, DNAJC5, DNAJC9, DNMT1, DOCK5, DOCK9, DONSON, DOP1B, DPH2, DRAP1, DROSHA,
DSCAM, DSN1, DTL, DTYMK, DUS4L-BCAP29, DUSP14, DUSP3, DYNLL1, E2F1, E2F7, E2F8, EBNA1BP2, ECD, ECT2, EDEM1, EEF1E1, EFL1, EFTUD2, EHD4, EIF1, EIF1AX, EIF2AK1, EIF2AK4, EIF2B1, EIF2B3,
EIF2S1, EIF3B, EIF4A1, EIF4A3, EIF4E, EIF4G1, EIF4H, EIF5A2, EIF5AL1, EIPR1, ELAC2, ELAVL1, ELOA, ELOC, ELOF1, ELOVL1, EMC1, EMC6, EME1, ENC1, ENDOD1, ENO1, ENOPH1, ENPP1, ENSA,
ENTPD6, EP400, EPB41L3, EPHB1, EPHB2, EPS15L1, ERAL1, ERC1, ERCC6L, ERI1, ERLIN1, ERVK3-1, ESCO2, ESPL1, ESYT1, EVA1A, EXO1, EXOSC10, EXOSC2, EXOSC3, EXOSC9, EXT2, EZH2, EZR, FAF1,
FAF2, FAM111B, FAM120A, FAM168B, FAM20B, FAM219A, FANCA, FANCB, FANCD2, FANCG, FANCI, FANCM, FARSB, FAT1, FBXO45, FBXO5, FEN1, FERMT1, FGF1, FGF5, FGFR3, FIGNL1, FIRRM, FJX1, FKBP4,
FKBP5, FLNB, FLNC, FMN2, FN3KRP, FOCAD, FOSL1, FOXC2, FOXD1, FOXE1, FOXJ2, FOXM1, FRYL, FSTL3, FTSJ1, FTSJ3, FUBP1, FUS, G2E3, G3BP1, GABBR2, GALE, GALNT10, GALNT6, GAPVD1,
GARIN5B, GAS2L3, GATC, GCLC, GEMIN5, GEN1, GGH, GINS1, GINS2, GINS3, GINS4, GIT2, GJD3, GLE1, GLIPR1, GLRX3, GLTP, GMNN, GMPS, GNB1, GNE, GNL2, GNPAT, GNPDA1, GOLIM4,
GOLT1A, GOT2, GPAM, GPAT4, GPD1L, GPN1, GPN3, GRAMD1C, GRAMD2B, GRB2, GRID1, GRPEL1, GSPT1, GSTCD, GSTO1, GTF2H2C, GTF3A, GTF3C2, GTPBP4, GTSE1, GXYLT1, H1-0, H2AX, H2AZ1, H2AZ2,
H3-3B, HACD2, HADH, HARS1, HASPIN, HAT1, HAUS2, HAUS3, HAUS5, HAUS6, HAUS8, HEATR3, HELLS, HIP1, HIPK2, HIVEP2, HJURP, HMGB2, HMGB3, HMGN2, HMMR, HNRNPA2B1, HNRNPAB, HNRNPDL, HNRNPF,
HNRNPH1, HNRNPH3, HNRNPL, HNRNPM, HNRNPR, HOXB2, HROB, HS3ST3A1, HSP90AA1, HSP90AB1, HSPA14, HSPA8, HSPB7, HSPD1, HSPH1, HUS1, HYLS1, HYOU1, ICMT, IDH3A, IFRD2, IGF2BP1, IGFBP7, ILF2, ILKAP,
IMMP1L, IMMT, INA, INCENP, INIP, IPO4, IPO7, IPO9, IQGAP3, ITGA3, ITGA6, ITGB1BP1, ITGB3BP, ITPRID2, IWS1, JPT1, JPT2, KATNAL1, KBTBD8, KCMF1, KCNMA1, KCNQ5, KCNS3, KDELR2, KDM1A,
KHDRBS1, KIAA1549L, KIF11, KIF14, KIF15, KIF18A, KIF18B, KIF1C, KIF20A, KIF20B, KIF21A, KIF22, KIF23, KIF24, KIF2C, KIF3B, KIF4A, KIF5B, KIFBP, KIFC1, KLC1, KLF10, KLF2, KLF5, KLF6,
KMT5A, KNL1, KNSTRN, KNTC1, KPNA2, KPNA3, KPNB1, LAMC2, LARP1, LARP1B, LARP4B, LAS1L, LCOR, LDHA, LDLR, LEO1, LIN54, LIN9, LIX1L, LMNB1, LMNB2, LMO7, LMTK2, LNPK, LRIG1,
LRIG3, LRP12, LRP8, LRR1, LRRC1, LRRC15, LRRC59, LRRC8C, LRRFIP1, LRRFIP2, LSM11, LTV1, LYAR, MACROH2A1, MAD2L1, MAD2L2, MALL, MALT1, MANBAL, MANF, MAP1B, MAP2K1, MAP2K4, MAP7D3, MAPK1,
MAPK8, MAPK9, MAPRE1, MARCHF3, MARCHF4, MASTL, MB21D2, MBD4, MBTPS2, MCAM, MCFD2, MCM10, MCM3, MCM3AP, MCM4, MCM5, MCM6, MCM7, MCM8, MCMBP, MDC1, MDH1, MEAK7, MELK, METAP1,
MFN2, MICAL2, MICAL3, MIS18A, MIS18BP1, MKI67, MMGT1, MMP3, MMS22L, MND1, MPDU1, MPRIP, MRAS, MRPL18, MRPL24, MRPL3, MRPL37, MRPL39, MRPL58, MRPS10, MRPS23, MRPS7, MRTO4, MSANTD3, MSH2,
MSN, MT1E, MT2A, MTBP, MTCL2, MTFR2, MTHFD1, MTMR12, MTMR9, MTOR, MYBL1, MYBL2, MYCBP, MYDGF, MYEF2, MYL12A, MYL6, MYO19, MYO5A, MYO9A, MZT1, NAA15, NAA25, NAE1, NANS,
NAP1L4, NASP, NAXE, NBPF1, NBPF8, NCAPD2, NCAPD3, NCAPG, NCAPG2, NCAPH, NCAPH2, NCBP1, NCEH1, NCOR1, NCS1, NDC1, NDC80, NDE1, NDEL1, NDUFAF1, NDUFS1, NDUFV3, NECAP1, NEDD1, NEFM,
NEIL3, NEK2, NEK4, NEMP1, NETO2, NEU3, NHLRC2, NIF3L1, NIN, NIP7, NIPA1, NIPAL3, NKX3-1, NLN, NME1, NMNAT2, NOL11, NOL7, NOMO1, NONO, NOP56, NOP58, NOP9, NOTCH2, NPLOC4,
NPM3, NPR2, NQO2, NRIP3, NRM, NSD2, NSF, NSMCE4A, NSUN2, NT5DC3, NT5E, NTMT1, NTNG2, NUDC, NUDCD1, NUDCD3, NUDT15, NUDT19, NUF2, NUP107, NUP153, NUP155, NUP188, NUP205, NUP214,
NUP35, NUP43, NUP50, NUP58, NUP62, NUP85, NUP88, NUP93, NUP98, NUSAP1, NUTF2, NVL, ODF2, OGDH, ORC5, ORC6, OSBPL11, OSTF1, OTUD7B, OXSR1, P3H2, PA2G4, PABIR2, PACC1, PACSIN2,
PAICS, PALS2, PARP1, PARP2, PARPBP, PAWR, PBK, PCMT1, PCNA, PCNT, PCOLCE2, PCSK7, PDAP1, PDCD11, PDCL3, PDE6D, PDHA1, PDIA4, PDIA6, PDK3, PDLIM5, PDPK1, PDZD8, PELO, PFAS,
PFKP, PFN1, PGAM5, PGBD1, PGK1, PGM2, PHB1, PHKA1, PHLPP2, PICALM, PIF1, PIGU, PIGW, PIK3CB, PIMREG, PITRM1, PKMYT1, PKN2, PKP4, PLA2G15, PLAUR, PLCB1, PLCB3, PLCB4, PLEKHB2,
PLEKHJ1, PLIN4, PLK1, PLK4, PLP2, PLPP4, PNMA1, PNN, PNO1, PNPT1, POC1A, POFUT1, POLA2, POLD2, POLD3, POLE, POLE2, POLE3, POLK, POLR1A, POLR1B, POLR1G, POLR2D, POLR3A, POM121,
POM121C, POP5, POTEF, PPFIA1, PPIH, PPIL1, PPM1G, PPP1CC, PPP1R13B, PPP2CA, PPP2R2A, PPP2R5D, PPP2R5E, PPP3CA, PPP6R3, PPTC7, PPY, PRC1, PRDX3, PRELID1, PRIM1, PRKAR2A, PRKDC, PRMT5, PRPF38B,
PRPF4, PRPF8, PRR11, PRR14L, PRRC2C, PSMA1, PSMA6, PSMB2, PSMB3, PSMC2, PSMC3, PSMC3IP, PSMC4, PSMC5, PSMC6, PSMD1, PSMD11, PSMD12, PSMD13, PSMD14, PSMD2, PSMD3, PSMD4, PSMD6, PSMD7,
PSMD9, PSME3, PSMG1, PSRC1, PTBP3, PTGES3, PTGS1, PTK2, PTMA, PTPDC1, PTPN1, PTPN14, PTPN3, PTTG1, PUDP, PXDN, PYDC1, QDPR, QSER1, QSOX2, QTRT2, R3HDM1, RAB33B, RAB35, RAB38,
RAB3B, RAB3IP, RAB5IF, RAB8A, RABGEF1, RABGGTB, RACGAP1, RAD18, RAD21, RAD51, RAD51AP1, RAD54B, RAD54L, RAI1, RAN, RANBP1, RANBP17, RAP1GAP2, RAP1GDS1, RAPH1, RASSF1, RBBP7, RBL1, RBM15, RBM24,
RBM28, RBM34, RBM46, RBM8A, RBMX, RCAN1, RCC1, RCCD1, RCOR1, RDX, RECQL, RFC2, RFC3, RFC4, RFC5, RFLNB, RFT1, RFWD3, RGS20, RHNO1, RHOA, RHPN2, RIOX1, RIPK1, RMDN3,
RNASEH2A, RNF19B, RNF26, RNF4, RNF6, RNGTT, RPF2, RPL22L1, RPL26L1, RPN1, RPN2, RPS6KA1, RRM1, RRM2, RRP12, RRP15, RRP1B, RRP36, RRP9, RRS1, RSRC1, RTCA, RTTN, RUBCN, RUMY2,
RUVBL1, SACK1D, SAE1, SAMD4A, SAP130, SAPCD2, SART3, SBNO1, SCAMP5, SCAPER, SCARA3, SCCPDH, SCFD2, SCGB3A2, SCML2, SDE2, SDF2L1, SDHB, SEC14L1, SEC14L3, SEC23B, SEC24B, SEH1L, SELENOI, SELENOS,
SEMA3C, SEMA4F, SEMA7A, SERPINA2, SERPINB7, SERPINE1, SETD3, SF3A1, SF3A3, SF3B2, SF3B3, SFPQ, SFXN1, SGO1, SGO2, SGTB, SH3BP5L, SH3RF1, SH3RF3, SH3TC2, SHCBP1, SHMT1, SHPK, SKA1, SKA3,
SKIC8, SLAIN2, SLBP, SLC12A2, SLC16A2, SLC25A13, SLC25A15, SLC25A17, SLC25A19, SLC25A21, SLC25A4, SLC25A44, SLC25A5, SLC30A6, SLC35B4, SLC4A4, SLC4A8, SLC6A17, SLC6A4, SLC71A2, SLC7A1, SLF1, SLIRP, SLTM, SMAD7,
SMAGP, SMAP2, SMARCC1, SMARCD1, SMC1A, SMC3, SMC4, SMG1, SMG7, SMTN, SNAPC1, SND1, SNRNP200, SNRNP40, SNRPA1, SNRPB, SNRPC, SNRPD2, SNRPE, SNRPF, SNX25, SON, SORL1, SOX11, SPAG1,
SPAG5, SPAG9, SPATS2L, SPC24, SPC25, SPDL1, SPECC1, SPESP1, SPRYD3, SPTLC2, SPTY2D1, SRFBP1, SRGN, SRP72, SRPK1, SRPRA, SRPRB, SRRD, SRSF1, SRSF2, SRSF3, SRSF4, SRSF7, SRSF9, SRXN1,
SSR3, SSRP1, SSX2IP, STARD3NL, STARD7, STIL, STIP1, STK35, STK39, STK4, STMN1, STPG1, STS, STX2, STXBP5L, SUCO, SUPT16H, SUSD5, SUV39H1, SVIP, SYAP1, SYNCRIP, SYNGAP1, SYNM, SZRD1,
TAC4, TACC3, TAF4, TAF5, TAF5L, TANGO6, TARDBP, TBC1D1, TBC1D31, TBC1D9, TBCD, TBL2, TCERG1, TCF19, TCHP, TCP1, TDP1, TEAD1, TENT4A, TENT4B, TEX261, TEX30, TFAM, TFDP1, TFRC,
TGFBI, THOP1, THRAP3, TICRR, TIMELESS, TIMM10, TIMM17A, TIMM21, TIMM23, TIMM50, TIPE1, TK1, TLN1, TLNRD1, TM7SF3, TMEM106C, TMEM109, TMEM179, TMEM33, TMEM41A, TMOD2, TMPO, TMPRSS4, TMX2, TNFRSF12A,
TNPO3, TOMM34, TOMM40, TOMM5, TOP2A, TOP3A, TOPBP1, TOR1A, TOR1B, TP53RK, TPD52L2, TPI1, TPM1, TPM3, TPX2, TRA2B, TRAIP, TRAP1, TRAPPC10, TRIM59, TRIP13, TRMT6, TRMU, TRNP1, TROAP,
TSC22D2, TSLIG3A, TSR1, TTC13, TTC4, TTF2, TTK, TTL, TTLL4, TUBA1B, TUBA1C, TUBB, TUBB3, TUBB4B, TUBB6, TUBD1, TUBG1, TUBGCP4, TUBGCP5, TXNDC11, TYMS, TYW3, UAP1, UBA2, UBAP2,
UBASH3B, UBE2C, UBE2D2, UBE2E3, UBE2L3, UBE2N, UBE2S, UBE2T, UBE3C, UBQLN1, UBR3, UBR7, UCHL3, UCHL5, UFD1, UGGT1, UHRF1, UMPS, UNC13B, URB1, URB2, USB1, USP1, USP13, USP14,
USP24, USP32, USP39, USP48, USP5, USP7, UTP11, UTP20, UTP25, UTP4, VANGL1, VBP1, VCP, VDAC1, VDAC3, VKORC1L1, VPS25, VPS72, VRK1, VRK2, VTA1, WAPL, WBP11, WDCP, WDR1,
WDR33, WDR5, WDR62, WNK1, WNK4, WNT5B, WSB2, WWC1, WWC2, WWC3, XPO1, XPO5, XPO6, XRCC2, XRCC4, XRCC5, XRCC6, XTBD1, XYLB, XYLT1, YARS2, YBX1, YEATS4, YRDC, YWHAE,
YWHAG, YWHAH, ZBED4, ZCCHC17, ZCCHC4, ZDHHC16, ZDHHC5, ZMYM1, ZNF107, ZNF121, ZNF257, ZNF367, ZNF473, ZNF672, ZNF695, ZNF714, ZNF850, ZNF888, ZNF93, ZPR1, ZW10, ZWILCH, ZWINT, ZYG11A
